CPC013 VCAP 6H-BRD-K09854848-10.0
Homo sapiens, Enrichr library LINCS L1000 Chem Pert

Set type: genes differentially expressed after treatment with a drug or compound
Resource: https://clue.io/

Up-regulated or higher (101):
RREB1 ASF1A RNASEH2A UBE3B HFE FNBP1 APOE RGS5 RIMS2 PLXNA1 SIKE1 HLA-C DICER1 CCL25 CEP97 CHD5 NREP RNF34 PODXL BSPRY IL17RC RBM15B ICAM3 SRC RPL18
DNPH1 AKAP8L KLHL21 EDA2R SPPL2B KNOP1 COPZ2 ARL4C PTK2B SLC38A7 RPA1 REEP4 SLC3A2 PRX PHGDH HSP90B1 IGHM SLC30A10 RAD50 EML3 CA4 PLS3 HNF4G PKLR DPY19L2P2
PLSCR2 PLXDC1 PPP1R14B TAF1A DVL1 TAF4 CCND2 AASS TADA3 DTL ZNF10 FOXC2 INVS CRTC3 ZNF586 RFPL2 C5 ERC2 SSTR3 VWA7 SOX11 NOTCH1 C11orf71 SPINK2 CCDC59
OR10H2 CTF1 NPEPL1 CRY2 SQLE PRCP REG1CP ANO2 MELK SLC29A1 C1QA CYLD HDAC6 ADH5 EXOG HSPH1 SOD2 RFX1 SRPK3 PLP1 SLC22A1 CENPC P4HA2 SMC1A PLXNB1
RITA1

Down-regulated or lower (20):
- SMNDC1 (survival motor neuron domain containing 1)
- KARS1 (lysyl-tRNA synthetase 1)
- KCNJ13 (potassium inwardly rectifying channel subfamily J member 13)
- CD163 (CD163 molecule)
- ALMS1 (ALMS1 centrosome and basal body associated protein)
- APOA1 (apolipoprotein A1)
- NUP210 (nucleoporin 210)
- BCL6 (BCL6 transcription repressor)
- KCNJ14 (potassium inwardly rectifying channel subfamily J member 14)
- GPER1 (G protein-coupled estrogen receptor 1)
- ITGA8 (integrin subunit alpha 8)
- HRK (harakiri, BCL2 interacting protein)
- ZNF821 (zinc finger protein 821)
- COPB2 (coat protein complex I subunit beta 2)
- TGFBR2 (transforming growth factor beta receptor 2)
- CDKN2D (cyclin dependent kinase inhibitor 2D)
- GMDS (GDP-mannose 4,6-dehydratase)
- AURKA (aurora kinase A)
- EIF3G (eukaryotic translation initiation factor 3 subunit G)
- MAPKAPK2 (MAPK activated protein kinase 2)
